Silenced gene: CCDC160
Species: Homo sapiens
Database: CM4AI KOLF21J CRISPRi Gene Perturbation Atlas, Harmonizome

Up-regulated genes (234):
GLYATL3, NSFL1C, C3AR1, PNMA8A, IGF2R, OR5A1, PFDN1, DRD2, HES5, ITGA8, PPP3R2, H4C3, HTR4, OSTN, CCDC166, FCER1G, NACA2, RGCC, SLC34A3, ZXDB, LIM2, DEFB134, LYG1, PMP2, CNGB1,
CD226, CD3E, CMKLR1, PRKAR2B, FZD1, P2RY6, TSPAN8, RP1, PTGFR, SHISA7, CACHD1, NUTM2F, CASQ1, AKAP14, CHRM2, SERTM2, GPR55, MYOZ2, OR52N2, GMNC, OLAH, TMPRSS12, CLPTM1, CCDC78, CA5A,
ROBO1, ADGRG1, RIPPLY2, UPF2, DAO, ZNF572, TGM1, PRR18, PNOC, CYP3A43, GTF3C3, EGR3, ATP5MGL, CCDC177, SPIN2B, DHFR, PRG4, FAM209B, SPAG8, H1-4, CGB7, ARHGAP15, SPINK13, GSTA1, SLC22A24,
IBSP, BTNL2, NLRP3, CMTM2, USP49, ODAPH, TBX10, ADGRA1, ADAT3, PCDHB6, ZSCAN23, PAX2, TBC1D26, ZNF121, ACOX2, CLCA2, THTPA, ZFX, RTN4RL1, PRR4, GJC2, ERVFRD-1, LRRN2, NOSTRIN, ROPN1B,
LCOR, GUCY1A1, ARHGEF2, HLA-DPA1, SH2D7, KIAA1755, SLA2, NXNL1, AVPR1A, AMY1A, MOK, TPPP, PHLDB1, COA5, SLC2A11, SGCG, HIGD1B, PGBDF, KCTD12, ESPNL, C22orf42, HLA-DRB1, CHRNA10, KRTAP13-4, SLC5A1,
PGM5, HPGDS, ARHGEF3, KRT15, NR5A1, MED9, PDCD6IP, MUC20, HES6, C9, PLPPR1, YIF1B, GPR68, YTHDF1, PLCB1, MDGA2, STAB1, OR2A12, SPATA32, APOH, ERICH6B, KIF26B, OTC, ZNF687, NLRP14,
SMIM5, ANGPTL6, NMUR2, EDN3, RBMXL3, C7orf57, OR10A6, CLEC20A, PRSS41, DPEP2, RAMP3, PLSCR1, FOLR1, MYH13, DRC11L, GIMAP8, HEMK2, H2AC1, ERAP2, APOL6, BPIFB4, PCDHGA2, CFAP92, PRB4, HHIPL2,
VPS72, OXER1, TBL1X, DTX3, KLK15, RASAL3, OOSP1, POU4F1, SCART1, BGN, CAPS, OR14A2, GOLGA8R, TP53INP2, RASSF4, SOX30, BEST1, PRLHR, RNF224, DENND4B, TTC24, TRADD, SLC36A2, A3GALT2, TBC1D2B,
ACSBG2, AOC3, TMPRSS11F, GDF6, GBP2, HBG2, SETSIP, SLC25A41, ADTRP, DND1, SGCA, RNF141, TEX12, CKM, PRH1-TAS2R14, CADPS, GALP, ACER1, CAPSL, IZUMO4, SNX30, RGS21, AMY2B, NRROS, GRXCR2,
SLC5A7, LIMK1, PXDN, A1CF, GLYATL1B, HNF1A, SMIM22, MUTYH, SGK3
